Organism: Homo sapiens
Source: Harmonizome dataset LINCS L1000 CMAP CRISPR Knockout Consensus Signatures
Set type: gene perturbation
Association: gene-gene associations by differential expression of gene A following perturbation of gene B
Measurement: gene expression by L1000 assay

Increased expression (249):
MAP7, DNAJA3, CHAC1, PLA2G2A, BMP4, NUDT9, HOPX, GPX3, SPINK2, PHACTR2, KRT20, CLU, RAD23B, CXCL9, RHOBTB3, SLC38A1, HSPB8, AKR1B10, IMPA2, ACTC1, RHOB, KANK1, G6PD, FABP4, NEAT1,
BMP2, SPARCL1, HSPB1, TSPAN12, FASN, HMGCS1, GJA1, H2AX, P3H2, FHL1, COL4A3, TGFB1, PLXNA2, ANKRD10, H1-0, TSPAN7, HPGD, BSG, TGM3, ABHD17A, ERG, DES, RXRA, EFNB2, CCND2,
OSBPL10, TTN, TSPAN13, ACTA1, MTCL1, CRCT1, AURKB, NPY, HIRA, MYO5C, CXCL11, TNNT1, ENO3, CILP, CXCL10, LMO3, ITGA8, PMM2, MGRN1, CKM, RAD23A, IL18, TENT4A, TNNI2, PCP4,
USP32P2, CD36, CREB1, NECTIN3, CHIC2, CWH43, RNF115, SDF4, ID1, TPSAB1, CDK11A, PIEZO1, CCNG2, GBP1, GNA11, TARP, SLN, CHST2, RBFOX1, DGKZ, ABCB6, TAF15, TMEM165, PRDX2, TRMT11,
IL32, RBPMS, MN1, SRRM2, CA3, CGA, SLC39A6, MMP2, ARPP19, MYOT, REEP1, AMOTL2, DSC2, SMARCC2, VCAM1, TSC22D2, FOXF1, PPARG, RND3, ZNF91, SERPINB5, GAREM1, SIGLEC15, ABCC1, SLC6A8,
MYBPC2, PCMTD2, ADGRF5, RTL8C, TMEM158, FABP1, CRIP2, SC5D, GPX2, CD9, TMPRSS11E, CXCL13, CAVIN2, CDC7, CRYAB, ACKR3, TK1, FZD5, ABLIM1, ABCA2, CLIC3, NOX1, TECR, ARHGEF9, BCL7B,
MBOAT2, CD34, NELFB, GATAD2A, MYL2, TMEM259, NFATC3, NOTCH1, LSS, ANAPC2, SDHAP1, LIPG, TNNI1, TNNC1, BTBD2, PCK1, TXNDC9, LRP8, EZR, PDLIM5, EMID1, PPL, GLYR1, PRR5, CENPT,
EXT1, ADGRG6, SLCO4A1, NAA16, SPINK4, SCAF4, PEX3, ABHD3, DSTN, TARDBP, SCD, DNMT1, KLHL41, MEX3D, DHRS2, EGFL7, PTK2B, ZZEF1, DUSP5, DDX39A, NSMF, PROCR, GPSM2, CDK8, NPR3,
E2F8, TMEM106C, NDNF, PIK3C2A, TNK2, TMEM126B, CKS2, CASD1, CDC34, CCDC92, THOC6, ALOX12, POF1B, MYH3, MAPK8IP3, MALL, U2AF1, LMNB2, GTSE1, DAZAP1, SDHA, STAM, CCDC47, PPP2CB, MRPS30,
EIF4G1, PAFAH1B1, DMPK, ALDH1B1, EPHB6, PDE2A, EPHB2, DVL1, FRY, RAB5IF, PAM16, RAP1GAP2, PRKCZ, FGFBP1, SLC37A1, NXN, TRIM37, SST, MEST, RHOBTB2, CDH17, CDS1, CENPM, ACO2

Decreased expression (250):
SERPINA1, DEFB1, ADO, BHLHE41, TCN1, TXLNA, ACTA2, KRT5, THBS2, RAMP1, SCGB2A1, CSTA, CXCL8, MUC16, WFDC2, VCAN, ANXA1, EGR2, PNMA8A, ANPEP, ALCAM, CYP1B1, PRAME, LAMC2, RGCC,
SSBP2, OXTR, MX1, SERPINA3, THBS1, GABRP, SERPINA5, TREM1, RGS10, SEMA3C, HLA-DRB1, STEAP1, CYP4B1, SERPINF1, MME, EYA2, PRKCA, MDK, CFI, AKAP12, GPNMB, MLF1, PLAT, CLEC11A, KRT19,
C5AR1, ZMAT3, DAXX, POSTN, AQP9, RAP1B, MXRA5, TNFAIP3, TGFBI, UCHL1, MEIS1, HLA-DRA, RCAN1, IFI16, NCF2, PCOLCE, GRB7, CXCL5, TFPI2, EMX2, SHTN1, TUBB2B, ROBO1, MOXD1, HOMER2,
INHBA, RGS4, SPARC, IFIT1, CDH2, TWIST1, DRC9, HLA-DQA1, HNMT, GSDME, ALB, ESR1, UCP2, PLGRKT, CLDN10, ATXN1, NIBAN1, FCGR2A, CYP27B1, ALDH1A3, F3, PDGFC, WNT5A, IVNS1ABP, PDCD4,
TMEM45A, STC1, PLAUR, LTBP2, CES1, BEX1, PABPC3, ALDH5A1, SERPINB2, CTSH, GPR183, MUC5B, TUBA1A, BCL2A1, RXYLT1, NT5E, CCNG1, IMPDH2, PADI2, AHCY, ARID4A, SLC35E3, ASRGL1, ITGA4, GPR137B,
CEP15, GDI2, KYNU, RARRES1, MT1X, ISLR, SLC6A14, CD74, PEG3, KRT15, LBH, LMO2, IL1RAP, OXA1L, DDX11, NME5, SNHG32, COL5A2, BCAT1, BEX4, EIF3I, MMP10, CCL20, RNASET2, TNFAIP8,
OGDHL, FXYD3, SMARCA2, AZIN1, GREB1, RBBP4, SSPN, FAM171A1, RASSF2, TUBB2A, TADA2A, IL1RN, BPHL, DDX21, TGFA, BPIFA1, FXR1, POPDC3, CD14, PER2, S100A2, PLLP, SRPX, TUBB6, MARCKSL1,
DNAJC6, NRN1, ALDH3B1, FCER1G, SPA17, ADAMTS1, GREM1, ANXA11, BACE1, KRT23, MMP7, GALNT6, MAFB, SELL, CLNS1A, PRRG1, SAT1, CTSL, PCOLCE2, MMP9, CTSZ, MYO1C, FCGBP, CNOT4, CD4,
RRAGD, CDKN1A, SLC2A3, HCK, HLA-DPA1, HOMER1, COCH, HEY1, CAST, MARCKS, OLFML3, MSMB, ELF3, FGF1, KRT14, GPX7, ATIC, MAP9, SMYD2, LGALS9, GNAQ, PTGES, MUC5AC, COL3A1, APOBEC3G,
MAB21L1, LAMB3, LMCD1, OAS2, COL6A3, BST1, BBOF1, RPS6KA2, B4GALT4, GCA, FPR1, MACIR, ADD3, TMC5, LYPD1, ANXA2P2, RAB21, PSMB8, TPM2, FTH1, LILRB4, LAMP3, GRAMD2B, PLIN3, ZC2HC1A

Gene list: SLC12A3
solute carrier family 12 (sodium/chloride transporter), member 3. This gene encodes a renal thiazide-sensitive sodium-chloride cotransporter that is important for electrolyte homeostasis. This cotransporter mediates sodium and chloride reabsorption in the distal convoluted tubule. Mutations in this gene cause Gitelman syndrome, a disease similar to Bartter's syndrome, that is characterized by hypokalemic alkalosis combined with hypomagnesemia, low urinary calcium, and increased renin activity associated with normal blood pressure. This cotransporter is the target for thiazide diuretics that are used for treating high blood pressure. Multiple transcript variants encoding different isoforms have been found for this gene. [provided by RefSeq, Jul 2008] (NCBI Entrez Gene Database, 6559)
Link: https://ncbi.nlm.nih.gov/gene/6559
